# BRD-K80890401

Organism: Homo sapiens
Source: Harmonizome dataset LINCS L1000 CMAP Chemical Perturbation Consensus Signatures
Set type: small molecule perturbation
Association: gene-small molecule associations by differential expression of gene following small molecule perturbation
Measurement: gene expression by L1000 assay

Increased expression (12):
ANXA13, RFC5, BTNL2, DNAJC1, ZFR2, JHY, PRKN, VNN1, CXCL5, NUP62CL, DIAPH3, MAP7

Decreased expression (18):
- TCTA (T cell leukemia translocation altered)
- ZG16 (zymogen granule protein 16)
- CREB1 (cAMP responsive element binding protein 1)
- AMT (aminomethyltransferase)
- MS4A12 (membrane spanning 4-domains A12)
- GCG (glucagon)
- CLCA4 (chloride channel accessory 4)
- NXPE4 (neurexophilin and PC-esterase domain family member 4)
- RPS6KA3 (ribosomal protein S6 kinase A3)
- C11orf71 (chromosome 11 open reading frame 71)
- CD177 (CD177 molecule)
- GUCA2A (guanylate cyclase activator 2A)
- ARPC1B (actin related protein 2/3 complex subunit 1B)
- INSL5 (insulin like 5)
- BTG2 (BTG anti-proliferation factor 2)
- AQP8 (aquaporin 8)
- ARPC1A (actin related protein 2/3 complex subunit 1A)
- CRLF2 (cytokine receptor like factor 2)
